# Bosentan (hydrate)_MIA PaCa-2

Organism: Homo sapiens
Source: Harmonizome dataset Tahoe Therapeutics Tahoe 100M Perturbation Atlas
Set type: drug perturbation
Association: gene-drug perturbation associations by differential expression of gene following drug perturbation
Measurement: gene expression by RNA-seq

Bosentan (hydrate) perturbation in MIA PaCa-2 cell line (Tahoe Therapeutics)

Increased expression (100):
HSP90AB1, ERRFI1, HSP90AA1, NPM1, BNIP3L, NUP58, PRELID2, ARRDC3, EREG, RPS2, TPM3, HMGB2, GPRC5A, SPAG9, KMT2E, RPL23, RPL21, KLF6, NFKBIA, CXCL8, EGLN1, PPP1R15A, SREK1, ADAM17, BCLAF1,
ANKRD36, RSRC2, KLHL15, RPS12, CCNL1, MATR3, TNFRSF10D, HSPD1, RPS7, DDIT4, DYRK1A, EIF5, PRDX1, GNAI3, APLP2, TMEM41B, ANP32B, RPL18, SEPTIN7, PLIN2, SLK, EEF1A1, PNN, OPTN, CLEC1B,
AKAP12, RPL3, MIMS1, POFUT4, FXR1, ANXA1, MT2A, YWHAQ, RPS18, CRYBG3, ERO1A, PDK3, MIDEAS, TAC4, HIVEP2, ZC3H15, PHLDA1, CSF1, HNRNPDL, RRM2, MGAT5, HILPDA, CRY1, GLS2, SDC4,
ADAM9, HDGF, RPL17-C18orf32, GMCL1, YWHAG, QKI, CAPZA2, UBA5, PDE8A, PPME1, MTF2, TOP2B, RNASE1, MSN, SRSF4, RIOK3, FOSB, RBM17, RNPS1, SET, INSIG2, FGFR1OP2, PEX3, YBX1, CXCL1

Decreased expression (100):
GAPDH, CD44, SEMA3A, PSD3, TP63, IMMP2L, DLG1, VIM, SRGAP1, SMURF2, EHBP1, RIGI, NFAT5, APP, RASSF8, BCAR3, AHNAK, HLA-B, ZC3HAV1, WARS1, DPYD, ACTG1, STAT1, CMIP, ZDHHC14,
RUNX1, PTMA, TNS3, ARHGAP5, RPL35A, IL1RAPL1, MACF1, TANC2, RNF213, TFPI, TSC22D1, SCD, EPHA4, IFIT2, FMNL2, SEMA3C, TM4SF1, CFAP299, PABPC1, EXOC4, DST, SLC38A2, WWTR1, IGF2BP3, SP100,
ANKRD11, ANKHD1, IFIH1, DDX60L, TXNRD1, PTPRF, LPP, SLC4A7, HDLBP, FTL, CADM2, RPL31, ZMYND8, PRRC2B, TTC3, HSPA5, CANX, EFNA5, TPT1, DNER, RAD51B, TRIO, HMGA1, SDCCAG8, RPS29,
PTK2, HSP90B1, ADGRG6, LOXL2, PDE10A, PHLDB2, VCL, AGAP1, TRIP12, PARP14, THOC2, EIF2AK2, GNB1, PODXL, RAB27B, GLG1, MAP4, KPNB1, PGK1, NF1, RERE, DYNC1H1, VDAC1, RPS23, GBE1
